PF-06260933_HS-578T
Homo sapiens, Harmonizome dataset Tahoe Therapeutics Tahoe 100M Perturbation Atlas

PF-06260933 perturbation in HS-578T cell line (Tahoe Therapeutics)

Set type: drug perturbation
Association: gene-drug perturbation associations by differential expression of gene following drug perturbation
Measurement: gene expression by RNA-seq

Increased expression (100):
IGFBP3, VEGFA, MT2A, CD44, SERPINE1, LOXL2, HSP90AA1, NDRG1, STC1, LDHA, ITGA2, IFI6, HLA-B, NAV1, FN1, EXT1, NKAIN3, TIMP1, IGFBP7, FTL, ST3GAL1, CST3, PLOD2, TGFBI, HSPA8,
IL6, BRD2, CYB5R3, TNFAIP3, PSD3, EDIL3, ACTG1, PLEKHA4, HMGA2, GOLGB1, SRRM2, FTH1, PLEC, HLA-A, ZBTB20, AKAP9, EGFR, EFNA5, RPS12, BACE2, EEF2, GBE1, ECE1, WWTR1, ITGA11,
ATF4, HSPA1A, RPS3, IFITM3, CLMP, EEF1A1, RPS19, RPL37A, CTSB, MSN, BNIP3L, SPARC, CMIP, RPL36, ABLIM3, CSF1, ZBTB38, GAPDH, GLIS3, LRRFIP1, RPS17, SEC61A1, PGM3, HDAC9, ANGPTL4,
FBXL13, NRP1, AXL, ANKH, SLC6A6, OSMR, KIAA1217, ANKS1A, SLC22A23, MACF1, ADAM12, BNIP3, FER, DOCK5, ATP2B4, NAV2, FOSB, SARS1, ANKRD12, ZC3HAV1, P4HB, SFTPA2, POLR2A, ITGA3, PLOD1

Decreased expression (100):
- HSPA5 (heat shock protein family A (Hsp70) member 5)
- CADM1 (cell adhesion molecule 1)
- HSP90B1 (heat shock protein 90 beta family member 1)
- COL1A1 (collagen type I alpha 1 chain)
- CANX (calnexin)
- VIM (vimentin)
- IER3 (immediate early response 3)
- AHNAK (AHNAK nucleoprotein)
- FNDC3B (fibronectin type III domain containing 3B)
- PTMA (prothymosin alpha)
- UBR5 (ubiquitin protein ligase E3 component n-recognin 5)
- YWHAZ (tyrosine 3-monooxygenase/tryptophan 5-monooxygenase activation protein zeta)
- NAMPT (nicotinamide phosphoribosyltransferase)
- TRIO (trio Rho guanine nucleotide exchange factor)
- SOD2 (superoxide dismutase 2)
- QKI (QKI, KH domain containing RNA binding)
- SPAG9 (sperm associated antigen 9)
- ZFAND3 (zinc finger AN1-type containing 3)
- SLC39A14 (solute carrier family 39 member 14)
- KDM3A (lysine demethylase 3A)
- ATP13A3 (ATPase 13A3)
- UBC (ubiquitin C)
- RHEB (Ras homolog, mTORC1 binding)
- ERO1A (endoplasmic reticulum oxidoreductase 1 alpha)
- USP3 (ubiquitin specific peptidase 3)
- HNRNPA2B1 (heterogeneous nuclear ribonucleoprotein A2/B1)
- PABPC1 (poly(A) binding protein cytoplasmic 1)
- RAD21 (RAD21 cohesin complex component)
- FBN1 (fibrillin 1)
- ZNF292 (zinc finger protein 292)
- RAB1A (RAB1A, member RAS oncogene family)
- ANXA2 (annexin A2)
- TSC22D2 (TSC22 domain family member 2)
- IL6ST (interleukin 6 cytokine family signal transducer)
- POSTN (periostin)
- AFF4 (ALF transcription elongation factor 4)
- CTNNA1 (catenin alpha 1)
- WSB1 (WD repeat and SOCS box containing 1)
- CALU (calumenin)
- NPM1 (nucleophosmin 1)
- RLF (RLF zinc finger)
- MAP4 (microtubule associated protein 4)
- NPEPPS (aminopeptidase puromycin sensitive)
- TRAM1 (translocation associated membrane protein 1)
- SEPTIN7 (septin 7)
- TOP2A (DNA topoisomerase II alpha)
- PTP4A2 (protein tyrosine phosphatase 4A2)
- HDLBP (high density lipoprotein binding protein)
- CLIC4 (CLIC family member 4)
- MARCHF6 (membrane associated ring-CH-type finger 6)
- SPTBN1 (spectrin beta, non-erythrocytic 1)
- PGK1 (phosphoglycerate kinase 1)
- EPS8 (EGFR pathway substrate 8, signaling adaptor)
- SLC25A36 (solute carrier family 25 member 36)
- OGA (O-GlcNAcase)
- NAP1L1 (nucleosome assembly protein 1 like 1)
- PJA2 (praja ring finger ubiquitin ligase 2)
- HP1BP3 (heterochromatin protein 1 binding protein 3)
- TIMP3 (TIMP metallopeptidase inhibitor 3)
- RYBP (RING1 and YY1 binding protein)
- GNB1 (G protein subunit beta 1)
- HMGB2 (high mobility group box 2)
- RBM39 (RNA binding motif protein 39)
- TFG (trafficking from ER to golgi regulator)
- CLINT1 (clathrin interactor 1)
- SDCBP (syndecan binding protein)
- ACSL3 (acyl-CoA synthetase long chain family member 3)
- TPM4 (tropomyosin 4)
- COL6A1 (collagen type VI alpha 1 chain)
- JAK1 (Janus kinase 1)
- PRRC1 (proline rich coiled-coil 1)
- ANKRD10 (ankyrin repeat domain 10)
- FXR1 (FMR1 autosomal homolog 1)
- YBX1 (Y-box binding protein 1)
- ELL2 (elongation factor for RNA polymerase II 2)
- DYRK1A (dual specificity tyrosine phosphorylation regulated kinase 1A)
- PTPRJ (protein tyrosine phosphatase receptor type J)
- COPB2 (coat protein complex I subunit beta 2)
- TBL1XR1 (TBL1X/Y related 1)
- PDIA4 (protein disulfide isomerase family A member 4)
- TMSB4X (thymosin beta 4 X-linked)
- CALD1 (caldesmon 1)
- TM4SF1 (transmembrane 4 L six family member 1)
- ANLN (anillin, actin binding protein)
- GARS1 (glycyl-tRNA synthetase 1)
- ADAM17 (ADAM metallopeptidase domain 17)
- TNFRSF10B (TNF receptor superfamily member 10b)
- COL6A3 (collagen type VI alpha 3 chain)
- RPS24 (ribosomal protein S24)
- TKT (transketolase)
- BZW1 (basic leucine zipper and W2 domains 1)
- BBX (BBX high mobility group box domain containing)
- PPP2R2A (protein phosphatase 2 regulatory subunit Balpha)
- MKLN1 (muskelin 1)
- GNAI3 (G protein subunit alpha i3)
- CDC73 (cell division cycle 73)
- FSTL1 (follistatin like 1)
- AZIN1 (antizyme inhibitor 1)
- COL4A1 (collagen type IV alpha 1 chain)
- STT3B (STT3 oligosaccharyltransferase complex catalytic subunit B)
